Organism: Homo sapiens
Source: Enrichr library Sciplex Drug Perturbation Signatures 2025
Set type: genes differentially expressed after treatment with a drug or compound
Resource: https://jaspar.elixir.no/

Up-regulated or higher (498):
ABCB10 ABCB9 ABHD5 ABL1 ABO ACAD10 ACSM3 ACTR2 ACYP2 AFF1 AGAP1 AGPAT3 AHCYL2 AKAP9 AKIRIN1 ALAS2 ANKRD17 ANKRD26 ANKS3 ANO10 AOPEP AP2A1 APOLD1 APPBP2 ARB2A
ARID1B ARID4B ARK2N ARMC8 ASAP1 ASCC3 ASH1L ASXL1 ATAD2 ATG14 ATG5 ATM ATOSA ATP11B ATP2C1 ATP6V0A1 ATP6V1E1 ATXN7L1 BABAM2 BANP BAZ1A BAZ2B BCAS3 BCR BLVRB
BMPR2 BOD1L1 BPTF BRD10 C1GALT1 C2CD5 CA8 CADM2 CAPZA2 CCDC18 CCDC32 CCDC91 CCM2 CCND3 CD58 CDC42BPA CDK17 CDK4 CDYL CEP44 CERS2 CERT1 CHAF1A CHCHD3 CHD4
CHD9 CHFR CHPT1 CHST11 CLASP2 CLCN3 CLTCL1 CMBL CMC1 CMTM6 CNOT10 CNST COG4 COL25A1 COMT COP1 CPED1 CPQ CR1L CREB1 CREBBP CRPPA CSDE1 CSTPP1 CTCF
CUL5 CUX1 CYB561A3 CYBRD1 CYTH1 DAPK2 DCAF10 DCAF6 DCP1A DDX6 DENND4A DENND4C DEPDC5 DHRS3 DIS3L2 DMD DMXL1 DNAH14 DNAJC1 DPY19L4 DSTN DTNBP1 DYRK1A EAPP EDEM3
EEF2K EFR3A EHMT1 EIF2AK1 EIF4G2 ELL2 ELOVL6 ELP4 EML2 ENOSF1 ENPP3 EPB41 EPC1 EPS15 ERMAP ESPN EXOC4 EZH1 FAM135A FAM178B FAM20B FAM222B FAM228B FARS2 FASTKD1
FAXDC2 FBXL17 FBXL20 FBXO28 FBXO34 FECH FOXK1 FOXO3 FRMD4A FRRS1 FRYL GAB3 GABPB2 GALM GALNT10 GALNT5 GALNT6 GATA1 GATAD2B GLG1 GLYAT GMEB1 GMPR GMPS GNGT1
GOLGA1 GOLGA3 GOLM2 GPATCH8 GPCPD1 GRAMD1A GRIPAP1 GSE1 GYPB GYPE H2AC6 HADHA HAUS8 HBA1 HBA2 HBE1 HBG1 HBG2 HBZ HDAC8 HDGF HECTD4 HERC1 HIC2 HIP1
HMBS HMMR HSD17B11 HUWE1 IARS2 ICA1 IKZF1 IMMP2L ITFG1 JAK2 JUP KAT2B KAT6A KCNT2 KDM1A KDM2A KDM6A KDM7A KEL KIF18A KLHL18 KLHL22 KMT2A KMT2C KPNA3
KPNA6 KRCC1 LARP1B LASP1 LETMD1 LGR4 LIMS1 LIN54 LPGAT1 LPIN1 LRBA LRRC7 LTBP1 MAPK8IP3 MARCHF8 MARK4 MBD5 MBOAT2 MCM6 MED13L MEF2C METTL15 MFSD2B MICAL3 MICU1
MINDY2 MITF MLLT10 MOB1B MPG MPV17 MTHFR MUSK MYH10 MYO18B MYO19 MYO1D MYO9A N4BP2L2 NBAS NCAPG2 NCOA1 NCOR1 NEBL NEK1 NF1 NFAT5 NFIA NIPA1 NIPAL3
NIPSNAP2 NOSTRIN NPL NPRL3 NSD2 NSMCE2 NUMB OCIAD1 OPHN1 ORAI2 PACSIN2 PALB2 PBRM1 PCDH9 PCM1 PCSK7 PDE3B PDZD8 PHACTR4 PHF21A PHF3 PHKB PI4KA PIGU PIP4K2A
PIP5K1B PLCB1 PLCB4 POLK PPM1B PPM1F PPP1R12A PPP1R12B PPP6R3 PRAME PRIM2 PRKAR1B PRKAR2B PRR11 PRR14L PTH2R PTPN4 QPRT R3HDM2 RAB1A RABGAP1L RAD51B RAPGEF2 RBL2 RBM41
RBPJ RCOR3 RELN REPS1 RHAG RHCE RHD RHOT1 RIOK3 RIPOR3 RMDN3 RNF10 RNF138 RNF145 RNF157 RNF215 RNF216 RNF217 RPL13A RPL14 RPL18 RPL28 RPL31 RPL35 RPL8
RPLP1 RPRD2 RPS6KC1 RPS9 RPTOR RSF1 RSRP1 RTN3 SCAF8 SCMH1 SDCCAG8 SFTPA2 SGMS1 SH2B1 SH3GL3 SIK2 SIRAL2 SKA2 SLC11A2 SLC25A16 SLC25A21 SLC25A25 SLC25A37 SLC2A1 SLC30A9
SLC35E2B SLC44A5 SLCO2B1 SMC6 SMG7 SNRPC SNX6 SOD1 SOD2 SPECC1 SPPL3 SPTA1 SPTB SREBF2 SRPK2 SRSF4 SSH2 ST3GAL2 ST3GAL3 ST8SIA6 STAG2 STAM STYXL1 SUMF1 SUMF2
SUPT6H SUPV3L1 SWI5 SYCP2L TAC4 TAF15 TANGO2 TANK TAPBP TBC1D22A TBC1D5 TCF12 TEAD1 TEC TENM1 TET1 TFDP2 TFR2 THAP12 TLK2 TM7SF3 TMEM120B TMEM131L TMEM135 TMEM165
TMEM245 TMEM260 TMOD1 TMT1A TNFRSF1B TNRC18 TNRC6B TOP1 TOP6BL TRA2A TRAPPC9 TRIM28 TRIM33 TRIOBP TRMT10B TSPAN14 TSPAN5 TTBK2 TTC28 TTLL10 TTLL12 TUBD1 TXK UBAP2 UBE2D2
UBE2D3 UBE3C UBN2 UBR1 UBR3 UGGT1 UIMC1 UNC13D UPF3B USP15 USP34 USP4 USP9X VEZT VPS13D VPS8 VWA8 VWDE WDFY3 WDR26 WDR45 WDR59 WIPF3 WNK1 WNT5B
WRN WWOX XRN1 XRRA1 YLPM1 ZBTB4 ZDHHC14 ZER1 ZFPM2 ZFR ZFYVE28 ZFYVE9 ZMYND8 ZNF33A ZNF33B ZNF398 ZNF431 ZNF609 ZNF611 ZNF652 ZRANB2 ZXDC ZZZ3

Down-regulated or lower (499):
HSPA5, NLK, CEP85L, DDX17, RB1CC1, RHEB, CNOT1, PRMT5, PRKCA, KNL1, CTSC, MBNL2, SUSD6, HLCS, ACSL4, KIF11, RNASE1, SCFD1, CHD7, XPR1, SLC6A8, SLC2A3, EZR, POLR2A, SPAG9,
EIF2S3, BMP2K, TGFBR3, PTRH2, NUP214, G3BP1, ECPAS, ACAP2, DGCR8, NFX1, MTF2, DENND1A, KAZN, AAK1, PIBF1, SLC38A1, SPTAN1, GTF2F2, TAF2, SMARCA4, CALU, PPIB, TSC22D2, PHTF2, SPATS2L,
CCT6A, FBXL13, CARD11, URB1, TIAM2, KIF1B, SEPTIN9, WAPL, ADAMTS14, SCG3, GON4L, ZKSCAN1, UBE2G2, WSB1, AP3B1, HMGCR, BTBD1, PTPRA, TGFB1, MORF4L2, PLAGL1, SYNJ2, RCC2, MED12, KANSL1,
IL16, SETX, P4HB, LARS1, MKLN1, SCFD2, LUZP1, CLSTN1, RAP1B, ZSCAN5A, SND1, RUSC2, GOLIM4, MPP2, UQCRH, NAA11, BCAT1, RBM15, PSMA5, DSG2, SQLE, UBE2L3, CFH, PIK3CB, ESRRB,
EIF1, SLC16A1, JARID2, USP25, ZNF800, MTDH, APBA2, XPO1, RAB11FIP1, PHGDH, TENT2, ACTG1, NOL10, FOXP1, EXOC6, EHBP1, NFE2L2, CPSF6, PTP4A2, NCOA3, MSI2, CDK13, GATA2, DOCK2, RPL15,
MGAT5, XIAP, NR6A1, SLC3A2, JMJD1C, GFOD1, PDIA3, FNBP1, AIG1, HNRNPU, ALDH1A2, GLUL, PPP1R8, SSBP2, PFDN2, PTGES2, LYN, FAM193A, RTN4, TMEM116, METTL16, RBBP4, USP6NL, NUCB1, ANP32B,
DENND5A, VRK1, VCL, IGF2BP3, ARL15, EIF4G1, SELENOI, LRRC8B, CEP350, GFPT1, MTHFD1L, CALCOCO2, UVRAG, TMEM209, PA2G4, TNPO3, NUP210, FGF13, CTDSPL2, SPTBN1, CDKL1, SORT1, PTPRB, AHI1, CCDC66,
KIF21A, SFMBT2, ENO1, CREB5, CHD1, ZNF175, TTF2, CNTNAP2, SRMS, TXNRD1, TBL1XR1, NIBAN1, RNF168, INSIG1, RBBP5, RICTOR, HPCAL1, LONP1, ARHGAP18, SMCHD1, PUS7, ZFAND3, LRP12, CTTN, CRKL,
ITGA5, ADAMTS3, ADIPOR2, TIMP1, KPNB1, EEA1, CNKSR3, LARP4B, CDK6, RPL23A, ATP2A2, CTNNA1, ABCF1, TSEN2, FLNA, SH2B3, RPS6KA3, FOXK2, ADGRE5, AGFG1, EIF3H, ELOF1, ANTXR2, STON2, LEMD3,
CSE1L, ADGRE2, HSPH1, USP48, YWHAG, CAP1, TRAP1, ITCH, GNB1, DIAPH3, MARCHF7, KANSL3, MAML2, PDIA6, KYNU, VMP1, AGO1, NCOA7, NUP107, LAMP2, GCLM, LRP8, EIF3E, SERBP1, EIF2B3,
TNFRSF10B, CNOT4, SHCBP1, BLTP2, SOX6, PPP4R3A, ASPM, TRIM38, HNRNPF, NUP160, PDE4A, IGF1R, GOLGB1, PRKCSH, SCN9A, OSBPL9, SMYD3, HSPA4, FBXW8, NSD1, DFFA, RHBDD2, PKM, NUCB2, TNFRSF10A,
MAP3K7, FAM13B, VAPA, TRIM27, BCL2L1, TMEM87A, MSN, GLRX3, PHACTR2, XPO5, NAA25, MAN1A2, USP32, CCDC88A, GPBP1L1, RBMX, NAA50, NR2F2, PTPRC, IQGAP1, POTEF, EIF3A, USP3, ENSA, FDPS,
MRPL20, FDFT1, SACK1A, PHB2, KIF13A, STXBP5, GABRG3, CDCP1, MMAB, ARHGAP6, GAB2, NLN, MBOAT7, CANX, ADAM17, ARID1A, DDX56, RPS2, FAF1, FYTTD1, MTR, EPB41L2, SRRM2, NMU, MARCHF6,
MYB, SQSTM1, UTP20, LRRC61, PDPR, GLYR1, TTC7B, PHIP, SLA2, SNRPA1, VIM, DNAJC11, CMIP, DAPK1, TAF1, FNDC3B, EIF3J, TAGLN2, MAP4, BRIP1, ITPR1, VEPH1, GAK, PRRC2C, SENP5,
DYNC1H1, ZNF496, XRCC5, SETD5, ERI1, CLINT1, PTPN7, KTN1, GPC5, IPO7, AHNAK, TNPO1, UBR5, ZNF621, PRKCB, FANCD2, DNAJC5, SLC5A3, MCM8, RAI14, PPP2R5A, RHOH, PMEPA1, EXT1, DHX36,
RC3H1, RPS16, TOP2A, KIF14, GART, LRPPRC, CMSS1, ATF5, TNFAIP8, BBX, ATP13A3, HP1BP3, UBA6, GRB10, LATS1, HNRNPR, RASSF3, YES1, HSP90B1, MAST2, NOP58, SLC6A6, SERPINA2, SLC7A11, SP100,
TPR, THADA, TCP1, LYRM4, DAZAP1, NT5C2, FYB1, NAP1L1, ANKRD11, DIAPH1, PPM1G, SORCS1, SLC31A1, DIP2B, YARS1, BHLHE40, RCOR1, PRKDC, CDC42, COPE, SAMD4A, TJP1, H3-3B, DDOST, ZSWIM6,
GDI2, GAN, POU2F1, ACBD3, SPTLC2, FBXW7, CDKAL1, TASOR2, IARS1, CLIC4, ANAPC5, BACH2, TOX4, LDLR, PICALM, HSP90AB1, S100PBP, PPP6C, KRT8, RUNX1, PSME4, CPEB4, KCNK5, WARS1, CCT4,
MBNL1, KLHDC10, CDC45, CERS6, HSPD1, ANAPC1, MACF1, SEC61A1, FKBP5, IGF2BP2, LAPTM4B, CELF2, CAPZB, RABEPK, GAPDH, RBL1, HSPA9, CENPF, NCAM2, CSMD1, WWC2, ACACA, ST6GAL1, KHDRBS1, PDLIM5,
CCNY, ACTN4, KIAA0319L, LMAN1, DARS1, CAPZA1, SMC4, HSP90AA1, RRP1B, CCNI, SAMSN1, TBX18, BZW2, HECTD1, TPM3, FNDC3A, LAPTM5, VOPP1, SNX29, PIK3C2A, ATP1B3, KIF2A, CALR, XPOT

Gene list: K562 DANUSERTIB 100NM 24H
